Organism: Homo sapiens
Source: KnockTF
Method: differential expression after knockdown or knockout of a transcription factor or cofactor; direction is not given

Most changed genes, in the source's order (500):
LOC253573, MORC1, LINC01590, GRK7, FGF20, LVRN, DEFB122, DPPA2, SLCO1B1, HOXD12, FRRS1, CPLX1, UCN2, PPFIBP2, MAEL, TWIST1, SGCZ, INSM1, PROX2, PGLYRP2, PADI3, BTF3P11, CLUL1, KRTAP9-8, KRT37,
CDR1, DNAAF8, IDI2, LOC283335, MAGEB3, KRTAP1-5, PSKH2, FAM47B, LOC440704, KLHL32, RASD2, DYDC1, GAPDHS, F13A1, GCG, MMP12, C3AR1, HPCA, ZNF157, OR1A1, RTN1, SLC2A4, SCGB1D1, FCRL1, FBLN2,
ANKLE1, ACRBP, SPRR2G, CD14, POM121L8P, UGT1A1, LINC02901, GPR83, KIF17, NLRP7, SNAI3, DQX1, KRTAP3-2, GGT6, EXOC3-AS1, FAM9C, MGC27382, TMED6, RYR1, FLJ16779, TMEM102, KRTAP4-12, RAB39B, CD40LG, BANF2,
SERPINB4, PCDH15, AIM2, LRP1B, GLYATL1, PLEKHG7, CIMAP1C, AQP8, C1QTNF2, TMPRSS12, MC3R, RSPO4, DEFB127, OTC, CXorf65, MIXL1, TM4SF5, NRTN, CRYAB, EFHB, ZNF461, CPN2, PAK6-AS1, LOC100289361, LRFN5,
ZNF415, PLA2G2A, NKAIN3, MMP13, FUT5, SLC26A9, BEST4, RNASE3, GCNT4, SMCR5, HPCAL4, DNM1P35, DKK4, IL25, EGF, DPEP3, CRYGC, SEMG2, EPX, LOC100132077, PDGFRB, CAPZA3, NACA2, PIP5KL1, ALOX12P2,
FHOD3, FMO6P, SLC30A3, USP29, H2BW2, ANO3, ATP6V0A4, ANKRD30A, APCS, MBD3L2, FERD3L, ZDHHC11, RTBDN, H2BC4, HSD3B1, PSORS1C3, SOX30, PRDM14, MYOC, IFNA14, CEACAM8, IL3, GPR62, UGT2A3, WIF1,
ASZ1, CCDC160, TPH2, KISS1R, FGG, HYAL1, DYNLRB2, GDF10, ICAM5, ZBBX, SIAH3, NXF5, GIP, CDH18, MKRN3, SYT3, OR5P2, GPX5, MLXIPL, TCAM1P, COL15A1, TRIM17, MYO18B, DSG4, GLYATL2,
NTS, SPATA1, BATF3, NGFR, PRAM1, P2RY12, VPREB3, ADAM21, LOC284294, KCNK5, F13B, ACTL7B, SMC1B, ALOX15, DNASE2B, PXDNL, TAS2R3, PBX4, HTR1D, HBM, SV2A, LIN28A, NBPF4, SGCG, OXGR1,
GPR65, CLCA1, ADGRE1, HOATZ, ENKUR, PATE1, HTR5A, LCE2B, CASP14, DUSP13B, TMT1B, FCGR1A, CLCA4, LYPD6B, IQCF2, S100G, DKFZp434L192, H1-9P, LOC647323, SLC7A10, DLX6-AS1, TCP10L3, OLFM4, MAJIN, GDPD2,
CNTD1, CFAP96, CD2, TACR2, PNMA6A, FAM81B, MYH6, SPDYA, KCNC2, KRTAP4-4, DBIL5P, LILRA4, INHBE, ELOVL3, FAM170B, GCM2, KLRC4, PEBP4, MRGPRX3, CNNM1, CTCFL, JCHAIN, CHAT, NEBL, PPM1N,
NCF1, MIR205, CCIN, CCDC27, SLC26A8, RBM24, MAP1LC3C, LOC285593, ANO9, PLEKHN1, ARHGAP36, NR2E1, NAPSB, SLC19A4P, C1QC, PODXL2, ZNF517, SLC28A2, UMODL1-AS1, SELE, HESX1, MUC15, DAPL1, C11orf86, OR3A1,
IGDCC4, UGT2B17, MIR646HG, BHMT, C14orf39, IL7, RGL4, PPEF2, LY6G6E, RAG2, FXYD4, USH2A, HCN3, WDR64, ENAM, XKR4, FSD2, MYO1H, PLA2G3, ASB5, KRT12, FOXJ1, GREM1, GNAO1-AS1, DNAI7,
WDR38, MYOM1, REM2, OSCAR, GPR158, HS3ST6, CNPY1, SPATA31G1, LOC283038, LENEP, RPH3A, SP7, SNTN, SCARNA2, VSNL1, LPA, LGALS2, SLC28A1, MYCNOS, IL20, ACADL, SLC5A9, ZIC3, OR10H2, C1orf94,
MPPED2, MPIG6B, GZMA, HPGDS, ZNF80, C11orf40, PCDHAC2, WBP2NL, FLJ13224, ANKRD45, RSPH6A, MMP17, FOXA3, HOXC9, GLRA2, ZP2, DMRTB1, BIK, PANX3, MAGEA10, ZIM3, CBLN1, TULP1, S100A5, CCL17,
UCN, LPAR3, MOGAT3, NUDT9P1, MAL, CSNK1A1P1, DKFZp434J0226, CLDN8, FBXL8, SOSTDC1, CPA3, PLPP7, IQCF3, PTPRCAP, STARD6, FABP2, LINC02909, THSD7B, CTNNA2, CNIH3, TNFSF18, TSGA13, ATRNL1, BCAS1, PTGFR,
COLQ, POLR3E, ARSI, NPNT, IL26, WFDC1, SPATA4, ADGRE5, MAGEB1, SPRR3, PGLYRP3, USP43, TPSD1, SPATA21, ASB11, WFDC10B, GABRA3, OPRD1, TBC1D28, JAKMIP3, LDHD, TRIM63, ANKRD34C, GJB1, RHCG,
C9orf152, BRDT, CRCT1, LRRC18, GZMM, INPP5J, C9orf163, OR2B6, CHST8, PNPLA1, IDO1, SDSL, P2RX3, TDRD1, OR8B2, NPPB, KIAA0087, SP5, CETN1, CLEC2L, BFSP2, SST, OR1J4, CXCL17, SHANK1,
AVP, TTLL6, DKFZp451B082, GAS8-AS1, SLC9A2, SMPD3, WNT10B, RNF183, PLAC1, IGFL2, NMBR, PTPRT, TEX56P, NRXN2, ATAD3C, SCGN, PCDHB12, FAM169BP, TLX1, ATOH1, ADGRD2, OLIG3, TAS2R1, KRT32, LTB4R2,
TMEM191A, NEURL2, HRH2, ALDH3B1, TCAP, QRFPR, ENTREP2, ITGAX, ACMSD, OR5P3, KRTAP5-9, EYA1, GALR3, PEX11G, IL2, ZNF541, HTN1, KCNN4, LOC100132891, BARX1, RETN, OR10A4, KIAA0319, GARIN5A, TAGLN3,
SYTL1, CPO, CAPN6, SDC1, LINC01553, NOBOX, RARRES2, OR2L13, DCST2, NEUROG3, NRG2, ARHGEF25, SMPX, UBE2QL1, ALPK2, CHGB, GATA5, KRTAP19-1, PPL, NCALD, KCNA3, SERPINB3, PRDM9, USP26, ADGRA1

Perturbed factor: STAT6 (DataSet_03_264)
